Gene list: PDE1B
Species: Homo sapiens
Database: Harmonizome dataset LINCS L1000 CMAP CRISPR Knockout Consensus Signatures
Description: phosphodiesterase 1B, calmodulin-dependent. The protein encoded by this gene belongs to the cyclic nucleotide phosphodiesterase (PDE) family, and PDE1 subfamily. Members of the PDE1 family are calmodulin-dependent PDEs that are stimulated by a calcium-calmodulin complex. This PDE has dual-specificity for the second messengers, cAMP and cGMP, with a preference for cGMP as a substrate. cAMP and cGMP function as key regulators of many important physiological processes. Alternatively spliced transcript variants encoding different isoforms have been described for this gene.[provided by RefSeq, Jul 2011] (NCBI Entrez Gene Database, 5153)
Link: https://ncbi.nlm.nih.gov/gene/5153
Set type: gene perturbation
Association: gene-gene associations by differential expression of gene A following perturbation of gene B
Measurement: gene expression by L1000 assay

Increased expression (250):
F2RL1, XIC, GJA1, PI3, S100A9, ATF3, CA2, TFRC, NQO1, MDK, CEMIP, ARPP19, TPM4, CDCA4, SHTN1, GPRC5A, STEAP1, ALDH1A3, TMPRSS4, PDP1, NREP, KLK6, PIR, CRIP1, CXCL3,
DEFB1, SLC39A4, ACSF2, CLIC5, PAK1, KLK8, ESRP1, RPS5, SPON1, RCAN1, NMD3, GATA6, LOX, CST6, NAT1, ADI1, CETN2, HSD11B2, PTBP3, KLK10, MYRF, KLK7, LCN2, FCGBP, SEMA3B,
MRS2, PCK1, AZIN1, SCGB2A1, CSTA, HOXB6, CASP7, KLF4, DSP, ENPP2, IL15, PITX3, PRPF4, LGALS2, AOC1, SCNN1A, SERPINB8, GALNT12, BIK, KLF9, BTG3, SLC7A11, MLF1, PALLD, NDRG1,
AK4, HSPA2, CALML4, IDH3A, S100A14, ADM, OSR2, ENO2, SYBU, B3GNT2, MYOF, FAM171A1, PEX2, FGFR1, KLK11, ANXA2, SLC25A46, ACTA2, LOXL2, EHF, MUC4, SUCLA2, C14orf132, SMC1A, PREPL,
H1-2, IL10RB, RGS4, EYA2, CCNB1IP1, S100A7, EFEMP1, DLD, DEPTOR, FZD5, YAP1, ARHGEF3, LIMK2, STC1, ADD3, COQ8A, SULF1, CLDN8, RGS10, SKAP2, CDKN1A, MUC16, DHRS3, NFYA, EMX2,
POPDC3, S100P, MREG, CPD, FAS, ANXA3, SH3YL1, KYNU, BBOF1, ECI2, SATB2, EAPP, FEZ2, WNT5A, FOSL2, SPAG1, EXOC5, CAMK2N1, AKAP12, EGLN3, ATP5MJ, CYP27B1, HOXB7, TMEM14B, IER3IP1,
NIPSNAP1, HIVEP1, COG7, S100A12, PGK1, HOXB2, UBE2E3, TFDP2, ATXN1, YIPF5, SCAMP1, ZMAT3, ITM2C, VSNL1, H2AC25, ZFYVE21, ANKRD46, CXCL8, SLC12A2, PKP2, NEBL, COX7A2L, AOPEP, CYBRD1, CRIPT,
MAL, MAP2K6, CTSV, CHMP1B, ATP6V1A, MACIR, TOM1L1, PSD3, WDR47, CXCL1, ID3, ERAP2, PPP1R13B, DYRK3, TMEM38B, SLC44A4, TCIM, ACKR3, ADPRM, SDC2, ALDH5A1, TNNT1, RAB25, AHNAK2, IMPA2,
CFLAR, FZD6, DOK5, RHOB, ZNF430, ME2, CFI, TRIM16, HSPB1, MEIS1, SMU1, THBS1, ZSCAN31, PDCD4, DUSP10, CLCA4, MATR3, SERPINB2, SNHG32, EFNA3, CAST, ANTXR1, CCDC6, THBD, TIMM9,
ORC4, CLNS1A, MEIS2, SLC30A5, TPPP3, MED6, SIRT5, SLC25A12, CCNE2, SPATS2, CALB1, ASAP2, EIF2S3, FOXD1, HDHD3, RMND1, TMC5, TPM2, DRC9, PPIC, C3orf52, ACVR2A, SLC31A1, TBC1D8, SLC9D1

Decreased expression (247):
MMP7, EIF1AY, DNAJA3, AZGP1, GNAS, KDM5D, RPS4Y1, ZBTB20, A2M, NAV2, APOD, MGLL, TMEM158, SLC7A5, ARHGDIB, CCND2, DDX3Y, HSPB8, XYLT1, MGP, TIMP1, TACSTD2, CCL4, ACP2, LUM,
LMO3, STK10, PDIA3, HOPX, ABAT, ELF5, KCNJ16, LY6E, TESC, ZBTB16, MYH11, AQP1, IKBKE, NES, RRBP1, SLC75A1, KRT14, KANK1, HYOU1, BCHE, TNS1, CRP, IGFBP1, IFI6, SMARCC2,
CYP2A6, CLU, HIP1R, SCRG1, SIRT3, SH3BGRL, ADGRG2, CRHBP, AMIGO2, PLIN2, ROPN1B, KRT17, CEBPA, PRR7, ADARB1, MAOB, ADGRF5, JCHAIN, PTN, CPB1, SNX10, RABEP2, TUBB2B, CD81, SDC3,
C4BPA, SERPINE2, CAMKK2, FKBP11, SUV39H1, IGHMBP2, PCDH17, DCLK1, SRRM2, MGRN1, SPINK1, F12, PCDH9, ACADVL, CYP2B6, TAGLN, TAF15, ORM1, SPINK2, OSBPL10, GOLGA8H, RNASE1, MEF2C, SOX10, ACTN4,
PPP1R1A, ALB, WASHC4, NOTCH2, KRT7, IRAK1, MB, RABAC1, NOTCH2NLA, TPSAB1, FRZB, CHRDL1, PID1, BRD2, RGS16, NCKAP1L, FXYD1, CD163, KRT23, ALDH1A1, SFRP1, AP3D1, ST3GAL5, ASPN, TFF3,
STAB1, C1QB, HABP2, GATAD2A, ASCL1, GUSB, CBS, CELF1, TIMP4, IFI44L, SLC43A3, MOGS, ADH1B, THBS4, SETD5, CASP10, NNMT, SCGB2A2, GNA11, TNFAIP6, ITGA7, S100A4, EIF5A, SYNM, IDO1,
DYNC1LI2, QTRT1, RHOBTB2, CALCA, PDE10A, TMED9, PRELP, SERPING1, SEC62, LDOC1, KIF1A, CDO1, NFKBIE, FGL1, IGFBP4, SLC2A6, TGM2, RBPJ, ISG15, RBPMS, SAMD4A, FOXM1, AREG, FXYD6, RASGRP3,
KEAP1, ACACB, PELI1, NR1H3, COL2A1, PSMD2, OAS1, HS3ST2, CANT1, ZNF160, HHEX, PHKA2, SLC29A1, TMT1A, ITIH3, IPO9, NIT1, CXCL14, ITM2A, JADE1, TMEM176B, CD38, TXLNA, SFTPB, ABLIM3,
TENT4A, SAA4, MIA, NPY1R, NUCB1, ALDH8A1, ICMT, RHBDF1, MAF, PRR11, STUB1, KRT18, CYP27A1, NOP2, BCAT2, EXOSC10, MT1E, GABRP, PXDC1, CD320, OAS3, CYTL1, SGSM2, CDC20, NEAT1,
USP47, RASL12, STK25, LSP1, IGSF3, C9, FAM193B, MEST, ELAC2, SPON2, ZNF589, STAT6, CBX5, EIF5B, SFTPA2, DCX, KLRG1, UPK1A, LCP1, SKIC2, TBL1X, MT1M
